Organism: Homo sapiens
Source: Harmonizome dataset NIBR DRUG-seq U2OS MoA Box Gene Expression Profiles
Set type: drug perturbation
Association: gene-drug perturbation associations by differential expression of gene following drug perturbation
Measurement: gene expression by RNA-seq

Increased expression (4):
RPL37A, FBXW5, PPDPF, BUD31

Gene set: CA-08-ON66_0.1uM
Dose=0.1uM, 3-Cyano-5-(trifluoromethyl)benzyl 4-(4-(1H-1,2,3-triazol-4-yl)butanamido)piperidine-1-carboxylate, Autotaxin inhibitor targeting ENPP2 (Novartis, 86722709)
Link: https://pubchem.ncbi.nlm.nih.gov/compound/86722709
